Organism: Homo sapiens
Source: Enrichr library LINCS L1000 Chem Pert
Set type: genes differentially expressed after treatment with a drug or compound
Resource: https://clue.io/

Up-regulated or higher (45):
ADH5, AKR1C1, ALDH18A1, AMDHD2, AP1S1, APOE, ARID5B, ATP1A1, BAHD1, BCKDK, C11orf71, C5, CARMIL1, CCR9, CDHR1, CLDN7, CRYGA, CRYGC, DICER1, EMC7, ERLIN1, FAM149B1, FOXC2, HACD3, HEMK1,
HNF4G, HSP90B1, HSPH1, IGHM, JPT2, KIAA0753, MELK, MNAT1, NFIB, NOS3, NXT1, PHGDH, PHKB, PRCP, PTK2B, RASA1, TAF4, UBQLN2, ZNF287, ZNF586

Down-regulated or lower (47):
CFAP68 ALDH3A2 PRR14 ADCY9 MPP3 TMEM106C LDLRAP1 ITGB4 NTRK2 COX7A2 CTNNA1 NRP1 DKFZP434A062 ECPAS IL16 EAF2 ADGRE5 CUL4B KRT31 ATP6V0E1 GP2 ANXA11 NRG1 CLN3 COPS7B
PUS7L P2RY2 ITSN1 CDC14B CYP2E1 NPR1 MAPKAPK2 CEP68 TAPBPL CTSE NAV2 PTPRC IFT74 GFAP DRAM1 HTR3A PRPF18 IDH3G CD163 CRIPT KIAA0509 RECK

Gene list: CPC012 PC3 6H-BRD-K32896438-10.0
